Organism: Homo sapiens
Source: Harmonizome dataset LINCS L1000 CMAP Chemical Perturbation Consensus Signatures
Set type: small molecule perturbation
Association: gene-small molecule associations by differential expression of gene following small molecule perturbation
Measurement: gene expression by L1000 assay

Increased expression (3):
- GADD45B (growth arrest and DNA damage inducible beta)
- ID2 (inhibitor of DNA binding 2)
- FOS (Fos proto-oncogene, AP-1 transcription factor subunit)

Gene list: thiram
